Set: Pravastatin (sodium)_HCT15
Species: Homo sapiens
Database: Harmonizome dataset Tahoe Therapeutics Tahoe 100M Perturbation Atlas
Description: Pravastatin (sodium) perturbation in HCT15 cell line (Tahoe Therapeutics)
Set type: drug perturbation
Association: gene-drug perturbation associations by differential expression of gene following drug perturbation
Measurement: gene expression by RNA-seq

Increased expression (100):
GBE1, PRELID2, HSP90AB1, MBD5, MT2A, GOLGA4, FDPS, ANKRD12, RPS3, UACA, PLAUR, KIAA1217, DSCAM, OGA, LUC7L3, ZNF292, SMC5, PNISR, TMEM41B, TXNRD1, RPS8, TBC1D22A, RPS2, SOS1, RPL23,
NF1, SLC2A3, RPL26, ITGA2, ANKRD11, ZNF148, TMTC2, CTNND1, PCBP2, RPL37A, EIF1, RPS6, RPL9, DARS1, CTNNA1, BNIP3L, RPL13A, N4BP2L2, WDPCP, IBTK, PATJ, SERINC1, MSMO1, ARL6IP1, FER,
MAP3K2, CENPF, PRAG1, RPL12, GPRC5A, RBM26, UBXN4, VMP1, UBA6, PRRC2C, NACA, SCD, ESCO1, GOLGB1, TMF1, EPN2, MAP2K1, RPL17-C18orf32, RB1CC1, RCOR1, TAS2R14, TAX1BP1, CIRSR, ATXN7, HDAC8,
TPR, RABGEF1, RSRC2, PPP1R15A, PUM1, RPL11, CDC42BPA, KIF5B, SMAP1, WDR26, RTN4, PTBP3, BZW1, ZBTB43, RAD51B, KDELR1, TM9SF3, MCFD2, KDM4C, ARID3A, PNPLA8, RPS12, CCNG2, ROCK1, GIGYF2

Decreased expression (100):
PTMA, HSP90B1, NDRG1, HSP90AA1, AHNAK, HSPA5, CTBP2, HDLBP, LOC112694756, ZCCHC7, FTL, ACTG1, HSPA9, NPEPPS, HMGB1, FUS, IARS1, P4HB, CCND1, RIGI, MORF4L2, SCFD2, HMGA2, COPB2, BZW2,
ERRFI1, ENO1, LRPPRC, EIF4A1, GFPT1, WWOX, TTC3, VEGFA, TLK1, EZR, LMNA, HERPUD1, UBAP2, NT5C2, LMAN1, NPR2, HLA-B, SLC12A2, DSG2, ATP1B3, PKM, HOOK2, ARF1, RAB7A, TPT1,
H1-0, P4HA1, PPDPF, SPDYA, PDIA3, SCARB1, SLC5A3, TRAPPC9, ATP2A2, HELZ, CACNB4, UGDH, ARHGAP32, NOLC1, KRT8, KDM3A, DLG1, TASOR2, PPP1R10, TAOK1, FOXO3, HSPH1, KANK1, PIBF1, UBE2E2,
FLNA, CHD4, BMP4, PABPC1, GNB1, PGK1, SKP1, TUBB, DYNC1H1, TANC2, PTPRK, FTH1, STIP1, STMN1, TNS4, EIF4H, JUN, LRRC23, RPL4, NAV2, TUBA1B, PTPRG, PFKP, DDX17, HNRNPD
